Organism: Homo sapiens
Source: Enrichr library RNAseq Automatic GEO Signatures Human
Set type: genes differentially expressed between conditions of a GEO RNA-seq study

Up-regulated or higher (250):
ABCA2, ABCA5, ABCC5, ABTB3, AC008522.1, AC009133.22, AC011330.5, ACSF3, AEBP1, AFF3, ALOX12P2, ANKRD20A5P, ANTKMT, APBB1, AQP3, ARAP2, ARHGAP31, ARHGAP32, ARHGEF11, ARL4C, ASNS, ATP2B1, AUTS2, B3GALNT2, BIRC3,
BMAL1, BTG2, C21orf58, C8G, CAB39L, CACNA1C, CALN1, CAMK4, CCDC144A, CCDC144BP, CCDC71L, CCDC78, CDH1, CDH24, CDKL5, CDKN2D, CH17-39B16.1, CH17-472G23.4, CHKB-CPT1B, CHRNA3, CLVS1, CPA4, CRELD2, CRIM1, CRYBG3,
CTD-2207O23.3, CTD-3214H19.4, CX3CR1, DAB2, DAD1, DBH, DCHS2, DDIT3, DMPK, DNAJB11, DNAJB9, DNAJC3, DNAJC6, DNM1P47, DNMBP, DOK2, DUSP10, DUSP2, DUSP4, DUSP5, E2F8, EDEM1, EFEMP1, EFNA5, EGR1,
EME2, ENTPD2, EPHX2, ETV5, EVI2A, FAM13C, FCGRT, FOS, FRY, FYB1, FYRD1, FZD3, GATA3, GCNT4, GLCCI1, GM2A, GMNN, GPC5, GRIK2, HBA1, HBEGF, HDAC7, HDAC9, HERC2P3, HERPUD1,
HIPK1, HIVEP2, HKDC1, HSP90B1, HYOU1, IER3, IGF2BP3, IGHV1OR15-1, IGKC, IKZF3, IRX1, ITGAL, JAML, JCAD, KBTBD11, KCNJ2, KIF21B, KLF2, KRT17P6, KSR2, LBH, LDC1P, LIME1, LINGO4, LIPC,
LMNA, LMO4, LRP10, LRP12, LRP8, MAF, MAFK, MAN2C1, MANF, METRN, MICAL1, MMP25, MTCL1, MTCO1P12, MZB1, NBPF8, NDFIP1, NPDC1, NPEPL1, NSMF, OPN3, OSBPL3, PCDHGB2, PDCD1, PDE10A,
PDE4D, PDE4DIP, PDIA4, PDP1, PHEX, PHKG1P2, PHKG1P4, PKIB, PLEC, PPARA, PPP1R16B, PROS1, PTCH1, PTGDR2, PTP4A3, PTPRC, PUDP, RASA1, RASGRP1, RBM38, RCN3, RESF1, RGS1, RHBDD2, RHOBTB3,
RIPOR1, RNASE6, RNF152, RNF44, RP11-1275J23.3, RP11-261C10.7, RP11-294C11.4, RP11-294C11.5, RP11-305M3.2, RP11-673D15.9, RP11-697E2.6, RP11-705C15.2, RPL17-C18orf32, RRN3P3, SCN3A, SCN7A, SDCBP, SEC11C, SEL1L, SEPTIN1, SEPTIN7P5, SERPINB8, SFRP2, SGK1, SIT1,
SLA, SLC17A8, SLC6A20, SLC7A7, SLCO1A2, SLFN5, SMARCA2, SMPD1, SOX5, SPECC1L-ADORA2A, SPRED1, SPRED2, SRGN, SRI, STAP1, STXBP5L, TENM1, TES, TGFBR1, TGFBR2, TGM5, TMC6, TMEM132B, TMOD4, TNFRSF4,
TOX, TOX2, TRAC, TRAV1-1, TRAV13-2, TRAV8-2, TRAV8-4, TRAV9-2, TRGC1, TRGV2, TRIB3, TRIM36, TRPV5, TXK, VMP1, WARS1, WNT7B, XBP1, ZFP36, ZNF101, ZNF141, ZNF528, ZNF626, ZNF727, ZNF736

Down-regulated or lower (250):
ABCA1, AC009022.1, AC009950.1, AC244489.1, ACKR3, ACSL5, ACTG1, ACY3, ADGRA3, AHDC1, ALCAM, ALDH18A1, ANAPC7, ANKFN1, ANKRD20A7P, APCDD1, APLP2, APOBEC3C, APOL3, ARRDC2, ASRGL1, ATL3, ATP10A, BATF, BCAT1,
BLOC1S5-TXNDC5, BLVRA, BST2, CBS, CCDC69, CCRL2, CD300A, CD55, CD70, CFTR, CHAT, CHI3L2, CHPT1, CISH, CMTM8, COMMD7, CR1, CR1L, CR2, CRACD, CTD-2369P2.12, CTSG, CYSLTR2, DDHD1, DENND2D,
DHCR7, DHX37, DNAJA1, DNTT, DPP4, E2F6P4, EGLN3, EIF4E3, ELOVL6, EMID1, ENO1, ENPEP, EPB41L5, ERG, ETS2, FABP5, FANCE, FAS, FASN, FBXO2, FBXO44, FDFT1, FGR, FLNB, FRMD4A,
FXYD5, GAB2, GAB3, GABRA5, GAS1, GBE1, GIMAP2, GIMAP5, GIMAP6, GIMAP7, GLDC, GLT1D1, GLUL, GNA15, GNPDA1, GPC1, GPR176, GRK5, GTF2H2C_2, GTF3C5, GXYLT2, H2BC14, H2BC6, H3C3, HES1,
HES4, HIP1R, HLA-B, HLA-C, HLA-H, HSPA4L, HSPE1, IER5, IFI30, IFI6, IFITM1, IGFBP6, IGHV4-34, IGLL1, INPP4B, INPP5D, IRX3, ITPRIPL1, JPT1, KCNN4, KCTD3, KLHL13, KLHL22, KLHL3, LGALS3BP,
LGALS9, LIF, LIMS2, LMO2, LY6E, MAL, MAPKAPK3, MDFI, MFAP4, MID1IP1, MLLT3, MOCS1, MPZL1, MRPL49, MTCH1, MYO18B, MYO7B, NDST3, NEIL2, NHERF1, NLGN1, NLN, NRN1, NTRK3, OSM,
P2RY10, PACSIN3, PALM2AKAP2, PARD3, PARP14, PCGF5, PEBP1, PFKM, PGAM1, PGPEP1L, PHACTR3, PIK3R6, PLAAT4, PON2, PRDX2, PRDX3, PRDX4, PRKCA, PRKCH, PRSS21, PSMA8, PSMB10, PSMB8, PSME1, PTCHD3P1,
PTPRU, PUS7, PXYLP1, RAP1GAP, RASAL1, RASSF8, RDH10, RFX8, RGPD1, RGPD2, RGPD3, RGPD5, RGPD6, RGS10, RND3, RP11-134E15.2, RP11-404O13.4, RP11-598P20.5, RP11-669B18.1, RP11-692N5.2, RP13-1032I1.10, RPL13AP5, RPL35P5, RTL6, RTP4,
SASH3, SCGB3A1, SELL, SEPTIN7P3, SFXN4, SHQ1, SIGLEC12, SLC35F2, SLC38A5, SLC44A1, SLC45A3, SMIM24, SMN1, SORBS3, SOWAHA, SPATA13, SRXN1, SSBP4, STAT5A, STEAP1B, TAP1, TBC1D9, TBCD, TESC, TFEC,
TFRC, TMEM132D, TMEM26, TMEM65, TNFRSF8, TNFSF10, TPI1, TRAV18, TRBC2, TRBV29-1, TRIB2, TRIM14, TRIP10, TSPYL5, TXNIP, UBE2L6, USP18, VEGFA, VNN2, VPS37B, VSIR, WASF1, XXBAC-BPG248L24.12, ZNF613, ZSCAN4

Gene set: Dimeric Notch1 Rbpj T-Lymphoblastic GSE72482 1
Study: GSE72482
